Organism: Homo sapiens
Source: BioGRID ORCS
Library: Human CRISPR Library v.1.1 (CRISPRn, knockout, Cas9)
Format: Pool, negative selection
Genes scored: 17995
Analysis: BAGEL
Hit criterion: Score.1 (Bayes Factor) > 0.0
Study: Behan FM (2019), PMID 30971826

Hits (1828):
H2AB1 COPS6 POLR2G RPL37A ATP6V0C RPL3 KIF11 POLR2D PSMD2 CCT6A TCP1 SNRNP25 TUBGCP4 TONSL RAD51C IARS1 FAU PSMC2 POLR2K PLK1 PKMYT1 PHB2 PAM16 ORC6 NPIPA5
SNU13 NEDD8 NAA50 MAK16 LCE1E HSPE1 HSPD1 HSPA9 H2BC7 FAM86B1 ERH EIF4E EIF1AX EEF2 DHDDS DDX56 DDX54 CSE1L CKAP5 CHMP2A CDK1 CDC27 BCL2L2-PABPN1 BANF1 ATP2A2
XRCC6 UBL5 UBE2I UBA52 POLR1F TUBB SRSF7 SRSF3 SPC24 SOD1 SNRPG SNRPF SNRPE SNRPD1 SNRPA1 PRELID3B SF3B5 RSL24D1 RSL1D1 RRM1 RPSA RPS8 RPS7 RPS4X RPS3
RPS28 RPS19 RPS18 RPS15A RPS15 RPS14 RPS12 RPS11 RPL6 RPL5 RPL38 RPL36A RPL34 RPL32 RPL31 RPL30 RPL27A RPL23A RPL18A RPL15 RGPD6 RASA4 RAN PUF60 PRPF38A
PRELID1 PPWD1 PPIA PCNA RPL13 RPL11 CCT4 XAB2 SART3 YRDC PSMB3 GTF2A2 EIF4A1 DHFR GTF2H3 CCNK RBBP4 CPSF3 PHB1 PRAMEF6 SRP54 NUP50 RPL19 CDC7 RPS16
POLR2L ZNHIT2 UPF2 CIAO3 WDR33 HNRNPL HSP90AB1 CDC23 CENATAC PPP1R8 NUTF2 KIF23 RPLP1 SBDS ABCE1 RPL7 YARS1 PSMA6 RBM14 SRSF2 RANGAP1 DAD1 SF3B6 EIF3D UBE2M
SF3B3 PSMD6 KIF18A CDK9 ARL2 RBX1 INTS11 ALG2 RPS23 SMU1 NOP58 HNRNPK ATP6V0D1 POLR2F POLR2C SNRPD3 WDHD1 DYNC1I2 SRP19 TBCB EIF2B2 ANAPC1 EIF5A AARS1 RPL4
CTDP1 NCBP2 PSMD13 H2BC15 WDR1 RPLP2 AURKB CARS1 POLR2A CDT1 SF1 PSMA7 CDC16 RPS5 CENPM DARS1 MCM7 GTF2B EIF3M GPN2 SNRPB IGBP1 SUPT5H EIF2S3 CSTF3
TRMT112 CRNKL1 CDC45 MED20 PFDN6 CCT8 PRPF19 NIFK PCYT1A UPF1 SNW1 EIF6 THOC2 RPL26 RUVBL2 ARIH1 SS18L2 SUPT16H RPL17 RPL7A ABCB7 MED22 PSMD12 POLR3A KRR1
RACK1 COPB2 SEM1 RBMX MYC GUK1 UTP4 ANAPC10 PCID2 EEF1A1 DKC1 LSM7 RRN3 DTL TIMM13 MAD2L1 DBR1 LUC7L3 MFAP1 PRIM1 RPL36 SARS1 TICRR POLR1B LSM3
DTYMK GTPBP4 GTF2E2 NRDE2 UXT VPS28 MCM5 GINS2 TSR2 SNUPN MED4 COPB1 PPIL2 ALDOA SACM1L RPL23 ATP6V1C1 DNAJA3 U2AF2 SEC13 ARCN1 LONP1 MED11 CAPZB BIRC5
GFER ERCC3 ACTR10 NDUFB10 POLR2B PSMB5 HYPK EIF1 LYRM4 TOMM22 INTS9 GSPT1 SGO1 MCM3AP RBM17 PMPCA CTR9 PPP4C PSMG4 TAF6 GINS4 SLU7 ATP6V1A RPA3 COPS2
RFC5 RPL27 RPL10A CDCA5 ISCU EXOSC4 WDR43 KIF4A TRNT1 VCY NOL8 EXOSC7 GTF2H2 TOP2A SPC25 SDE2 DHX15 RPS21 LAS1L NEDD1 PSMC6 RPLP0 ALG1L1P RIOK2 DDX39B
RCL1 POLR2H PRPF4 EEF1B2 COPS5 PAFAH1B1 TUBGCP6 NAA15 NARS1 U2AF1 YBX1 CENPW DHX9 SNRNP70 PSMA3 CCNH NUCLEOLIN PMF1-BGLAP MED31 EIF3B GINS1 EIF2B4 DONSON CHEK1 SDAD1
PRPF40A RPS27A UBE2C SEH1L HNRNPU UFD1 KCMF1 RPA1 UBB NIP7 FDX2 TOPBP1 CENPK MCM2 MDN1 PRMT5 HAUS6 EIF4A3 SDHC PRPF38B PAK1IP1 SF3A3 MRPL34 FARSB PCBP1
DDX47 RPL18 DYNLRB1 PSMC3 LSM2 EXOSC9 THOC3 RTF2 SOD2 DIMT1 ZBTB35 DMAP1 NOP56 RCC1 TSLIG1 KARS1 ATP5F1A ELL SNRPD2 TBCD GEMIN8 KIN GTF2H2C RNPC3 SNRNP27
ECD CIAO2B SNAPC4 LDHA BMS1 POLD1 VCP HINFP ZCCHC9 EIF3A PMPCB BUB3 EXOC3 RACGAP1 LSM4 TOP1 MAT2A PRC1 CDK11A LARS1 CHMP4B NUP155 RFC4 CDC20 RRP9
WDR25 PSMA2 NAA30 NCBP1 METTL16 BRIX1 RPL22 AURKA EXOSC6 BRF2 PHAX LSM5 ZPR1 BYSL PNPT1 PPIL4 GPN1 PSMA1 H2BC3 ARFRP1 ATP5PB PWP2 PLGLB2 SRSF1 HAUS1
SMC1A MT1E PLK4 EFTUD2 ATP6V1B2 POLR3B PSMB7 CENPA SRSF10 CCNA2 SPDL1 RPL8 EIF4G1 EIF2S2 RBM25 EIF3F LETM1 WDR77 RPL35 HAUS3 PSMB6 PGAM4 SSU72 CHAF1A DUT
CFAP298 ADSL NAT10 SKIC8 POLR3E NSL1 ELOB RAE1 TTC27 RABGGTB NAA20 SAE1 TIMM9 MZT1 IPO11 RPL14 RPS20 SMG6 METTL17 TAF1C CBX3 MARS1 NUF2 COPA SNAPC3
SMARCA5 RPS24 HEATR1 ORC4 UBA2 CLP1 KAT8 EIF3CL AFG3L2 NUS1 SAMM50 NCAPG RFC2 MCM6 NCAPH2 EPRS1 GTF2E1 TAF10 ICE1 TXN EFL1 UTP25 PGD MRPL50 NCAPG2
NUP93 HAUS7 ELOF1 UBTF EIF3I TUBGCP3 NOP16 GABPA PPP1R12A GNL3 SSRP1 XRCC5 HNRNPC SLC35B1 TUT1 LIMS4 USPL1 RRP7A MRPS10 HCFC1 INCENP ATP5F1D TXNL4A NUDT21 EIF2B3
YJU2 CDC73 MEPCE NACA SRPRA TAF12 PRMT1 WBP1 PPP1CB DDX18 CHERP PABPN1 POLR3K CCDC59 MRPL49 UPK3BL1 TMA7 HAUS4 TRAPPC2 HJURP TAF1B RPS2 SRSF11 MED30 TAF7
NUP98 GMPPB POLR1H PES1 RPS6 DDX10 ACTB GARS1 RPS9 PKM THOC5 BCLAF1 H2BC9 SPCS3 DDX20 GRPEL1 CDC123 ERCC2 SYF2 TANGO6 RPL35A DDOST SNAPC5 MPHOSPH10 TTC1
INTS8 MRPL4 PSMA5 U2SURP HNRNPH1 GPS1 RPL7L1 PSMD14 POP1 INTS7 EMC7 AKIRIN2 TINF2 MRPL41 NVL SEC61G ATP6V1E1 MFN2 PSMD3 ANAPC4 PPP2R1A GNL3L EWSR1 MCM3 RRS1
MCTS1 PHIP METAP1 RPL21 SYMPK RPS13 TUBA1C PDSS1 MCM4 WDR75 IMP3 GPKOW RTCB DDX59 NUP160 PDCD11 EIF2B5 CWC22 CLNS1A CRCP IPO13 SNRNP200 TAF13 XRCC3 EIF2B1
KRTAP9-4 COPS8 NOC2L TAF1D RPE EXOSC3 RBMXL1 SF3A2 CENPN TBC1D3F TPX2 NKAP FBXW11 TNPO3 YY1 THAP1 EIF4G2 PLRG1 TEX10 TFIP11 ACTR1A NOLC1 TXNL4B H2AC17 XPO1
ANKLE2 ARMC7 GLRX5 DNAJA1 WARS1 GTF3C2 MED14 RPL13A ATP6V1D DDX41 RPP38 BUD23 TP53RK ATP6V1G1 NPAT NOL10 ISY1-RAB43 CDC6 PSMB2 UTP20 MTPAP KPNB1 DDB1 SIN3A ENY2
CDK4 TRAPPC3 PSMD11 HAUS5 CMPK1 NUBP1 TIMM22 IFITM3 USP39 DDX49 DDX27 HIRA ETF1 FCF1 RNF20 TRIM49D1 KIF20A HSPA8 RNMT POLR2I VPS25 CYCS TUBG1 RPA2 ATP5PF
PSMA4 RRP1 ELAC2 SUPT6H AQR GTF2A1 LSM11 HNRNPA2B1 UTP18 ATP6V1H UQCRH GEMIN6 PDRG1 SLBP EIF3J PTBP1 RAD1 FARSA KRTAP5-10 RIOK1 NUBP2 CDC26 PIGY GCN1 POLD3
RPF2 MRPS25 LCE2A RRM2 GTF3A ATP6V0B UBE2D3 IMP4 PRPS2 SUPT4H1 SNRNP40 NUDC SON ZNG1A PPP1CA SLC25A5 CSNK1A1 LCE1F CINP CNOT7 UTP11 WDR83 POLR1E MRPL43 NUP133
CHAF1B DHX8 DYNC1H1 CDC5L SYS1 NOL9 SRCAP SSBP1 CEBPZ GEMIN4 HMGCS1 POLR1C ETFRF1 ERVW-1 WDR12 SMC4 TARS1 RPAP1 DEXI NOP14 NOL6 GTF2H1 TERF1 TMA16 PPP1R15B
H3C14 SRBD1 PPP1R10 RARS1 XRN2 WDR70 EEF1G GTF3C1 AAMP BCAS2 DNM2 EXOSC2 EIF5 DDX11 FSAF1 CCT3 SCAP UBE2L3 ORC1 URI1 ZC3H8 POLA2 CHMP6 NOC4L SF3A1
TFAM CMC2 SPOUT1 PDCD7 CIAO1 PYURF BIRC2 TUBGCP2 TMED10 PRPF8 QARS1 MRPL37 RPL12 GOLGA8M CPSF2 LIAS CHCHD4 GBF1 NAA38 EIF3C FAM204A MRPS2 EXOSC8 DHFR2 USP10
ALG1 BTAF1 HAUS8 RFC3 DPY30 SETD1A ANXA2R CENPE MRPL44 RBBP8 MED21 DDX24 MASTL FUBP1 BRF1 CFL1 ERCC6-PGBD3 NAPA AP2S1 TSG101 CDC42 POLR2E NLE1 COXFA4 SKA1
CTCF HTATSF1 CCT5 USP36 ARGLU1 NCAPD3 ADSS2 OSGEP SMC6 SLC39A7 ELOC TIMM29 TIMM10 DCTN6 FBXO42 H2BC13 H2BC6 NOB1 ANAPC2 RAD51 CENPC TAF2 NUFIP1 DAP3 UTP15
TRAPPC5 STX18 CCDC86 RABL2A VOPP1 MPHOSPH8 SUZ12 MRPL36 KRTCAP2 DSCR4 XPOT AFG2B FCGR1BP DNTTIP2 ISG20L2 EIF3E PNN UBE2S MAD2L2 DYNLL1 NDUFB1 NSA2 PDCD5 NDC80 CCNB1
PSMD1 SF3B1 TUBA1B MARS2 RPL26L1 TRRAP DHX36 MMS22L DNLZ RBBP5 WDR3 LTO1 CSTF1 TRA2B CUL3 WDR18 H2BC11 WTAP SCD AHCTF1 CDK7 ACTR2 SAP30BP TAF1 MED26
DUXA RBBP6 BRD2 PTPN23 NUP153 NDUFA13 CRIPTO NOP10 H2AC14 ACTG1 RAMAC UQCRFS1 MRPS22 UBA6 TUBGCP5 ELL2 KRTAP5-6 ISCA1 TTI2 WDR73 NRF1 CDC37 PTPA MRPL38 PNKP
CDS2 TMEM183A KRTAP21-1 RNPS1 GAK PCF11 ZNF574 GRWD1 H3-4 NHP2 RAD17 XRCC2 SFPQ MRPS35 ADH5 ACTR6 HSCB ZBTB17 MRPL17 MVK REV1 GEMIN2 POLD2 FAM32A WDR36
TOMM40 ATP5MG ECT2 WEE1 TMEM242 RBM48 MED28 NUP85 POP5 ANKRD36 TRAPPC1 SERBP1 MCCD1 AK6 UTP6 DNAJC9 ATRIP TLCD1 SOFU1 H3-3B POLA1 NUP205 PSMC1 POTEM MBTPS1
PIGH LSG1 DDX52 DCTN5 CHMP7 MRPL35 ILF3 CCT7 SMS RNGTT ORC5 PREB VARS1 MED27 DDX21 TOMM20 SMC5 DDX51 CNOT1 PPIL1 NAA25 GNL2 EEF2KMT NUP214 PRAMEF22
GEMIN5 COPZ1 ILF2 SUGT1 AKR1B15 PISD RINT1 PPA1 ADAT3 TRPM7 TMEM258 COX20 THOC7 GGPS1 MRPS24 HAUS2 MED6 RPUSD4 SUDS3 DHX16 TRA2A ISCA2 DR1 GOSR2 WDR5
TRAPPC11 EXOSC5 MCL1 SRSF6 SRF ZNF335 FDXR DPH3 PNO1 ATP5PO NPLOC4 TGIF1 SLC25A38 MRPS34 NDUFC2 AK4 GPI CSNK2B H2BC4 RPS10 MRGBP UBE2D4 RRP15 POLE BOP1
LTV1 ALG14 TIMCC PTPMT1 MRPL46 ARL4A POMP MRPS28 EIF5B UTP23 ESCO2 PFDN1 NUP62 CENPL AFG2A CRLS1 SRRT RAB34 RFT1 LGALS9 MRPS14 NAA10 TTF1 G6PD SMG1
HSPA5 PRPF6 LARP4 POLR3F INTS12 DNAJC17 GEMIN7 ESS2 SF3B4 MRPL27 AARS2 SNRPA HDAC3 PSMD8 NOM1 TAF1A GPN3 SEC61B RUMY4 TCOF1 SMG5 PPIE CCT2 LSM6 EFNA3
DDX46 MYBBP1A CRCT1 HNRNPF MRPS30 PABPC1 HAPLN2 UBIAD1 SENP6 POP7 MRPS33 SLC25A3 PROCA1 ALYREF GTF3C5 CEP192 PTMS H2AJ HIGD2A CENPI RHEB NOTCH2NLA GCAT FIS1 SCFD1
EMC3 INS ABHD17A ALG11 AP1S2 NUP54 RNF113A NDUFB7 GLE1 SARNP LIN52 FNTA RNF8 GOLGA6A LGALS9C GFM1 FANCM PPP1R11 PAF1 DSTN AP2M1 GGTLC2 UBE3D TUFM MRPS11
PELP1 ARPP19 OLA1 RAD21 PSMG3 NUP88 POLR3C PSMD7 DBF4 CFAP20 XAGE3 MAP1LC3B PRPF18 RPP14 SRP14 HEXIM1 MRPL10 NFYB TOP3A HMGCR SPCS2 RBMX2 OTOP1 RPAP3 AATF
GATB MED17 ALG10B PTPN11 KRTAP5-3 GMPS DOHH PRAC1 KDELR2 MPV17L2 PFDN2 BRD4 SLC9B1 YWHAZ TSR1 PIGC PNISR POLR1A NDOR1 PPIAL4G UQCRQ RBM42 TEFM MRPS26 URB2
TKT LUC7L2 TIPARP SNAPC1 SEC63 SBNO1 FAM25A ARPC4 SRPRB CLASRP NFKBIA PA2G4 SKP1 SRP68 YJU2B PPP1R7 ARHGAP11B NDUFB3 TGS1 NDUFA3 MICOS10 H2BC8 KRT18 MRPL53 EIF3H
ABCF1 OSBP UBE2NL MRPL16 DAGLB BMPR1A HAP1 IDH3A MRPS16 PDE12 NASP CLSPN MCM10 PCBP2 CMC1 ATP6AP1 MRPL55 LEO1 GABARAP SDHAF1 RWDD4 ZNF593 ANLN RAC1 GTF3C4
MRPS18C RPL24 TAF5 RABGGTA H2AC6 KRTAP5-1 H2AC16 MTOR TSEN34 RPAP2 GTF2F1 FXN ENO1 NDUFB9 POU5F1 CPSF6 MLST8 RPL28 H2AC15 NSUN4 CCNL1 HSPA13 LYPLA1 MED7 PRPF3
TLK2 RFPL4A CACTIN BACC1 PFN1 NDUFB8 NSF RPN1 PPHLN1 TDG SLC7A6OS EIF2S1 HEPN1 UBA3 HNRNPA1 NDUFS5 NDUFA11 MRPS23 NOP53 SRRM1 MTG2 MRPL11 GTF3C3 RNF168 CCDC12
MRPL28 SASS6 COX4I1 C1orf52 AIRIM NFATC2IP BUB1 PRDX1 YPEL5 RTN4IP1 ATP6AP2 INTS4 TXNRD1 NDUFAF3 ISY1 ATP1A1 CHCHD3 UBE2V1 MRPL45 DPCD CTDNEP1 WDR7 METTL14 BRD8 PSMD4
ARHGAP11A KANSL3 TBCE ATP5F1C ACTL6A SKA2 KCNJ9 ESF1 VPS37A MT1B SYNCRIP MIX23 DNM1L ELP1 RHOQ MSTO1 ZNF207 PRP4K NUP43 TXNDC9 SPDYE1 INTS13 CCAR1 FNBP4 NOL7
SSBP3 C11orf91 LSM10 KRTAP19-6 MRPS21 EMC4 PDCD6IP ZMAT5 THOC1 CDIPT UQCRC2 PRRC2A KLF16 C12orf75 TTC4 ASH2L NDUFB6 ZC3H11A VPS13D ATXN10 GPX4 UCHL5 GAPDH BTF3L4 OSTC
ARL1 MCRS1 PLA2G12A MCMBP WDR46 RAB1A EIF5AL1 ZC3H13 POM121C BORA SELENOW WDR74 IARS2 NME1-NME2 HMGA1 LCE2C ZNG1C MTBP URB1 HSP90AA1 PRDX4 729574 TYMS LSM14A VPS18
CDC40 JMJD8 TSLIG2 SMC2 TEKT4 KNL1 APRT SDHD TBL1XR1 CHCHD2 PYROXD1 SF3B2 RAD9A MED10 TOMM70 LDB1 SPRTN IK HSP90B1 COX16 NDUFB4 NADK2 NFKBIE CDK2AP2 RTF1
NMD3 TFB1M H2BC17 SLC35B2 LIMD2 C7orf25 CCDC6 DDX43 DDTL IDI1 STRAP FOXM1 RBM22 BRCA2 CCDC174 PRCC NSMCE4A IGFBP7 PDZD11 PHLDA2 IGLON5 SNAPC2 INTS3 NELFB MRPS12
PLEKHM1 RBM8A SSB BCS1L HBS1L FADD STEAP1 CASTOR1 ZFAND5 ZNHIT3 CIAPIN1 ANAPC5 DHX38 SDHAF2 NMT1 DNAJC8 NUP58 CEP55 NDUFS3 PMVK HUS1 MBTD1 GTPBP8 SMNDC1 PSPC1
ALG13 SMARCE1 PDPK1 RPL36AL MZT2A BRAT1 ALG10 MMGT1 SPNS1 STAG2 NDUFA8 RMP64 KIAA1143 TRAPPC8 AGR2 H2AZ1 AHR RPF1 FKBP1A FBLIM1 TACC3 PRB1 WDR82 NCAPH MIS18BP1
DGCR8 EIF4EBP2 EPOP SSX3 H2AC18 USP8 GABPB1 RHOC TARDBP SNRPC WDR26 FDX1 PPIH SARS2 DCTN3 EBNA1BP2 BAK1 YPEL1 HIGD1A PRDX3 UQCRC1 PTTG1 SLC6A8 PRADC1 BTF3
MRPL40 KRTAP5-5 MTFMT VIRMA TFAP4 SRP9 PIN4 GOT2 NOMO1 LIMS3 BPTF ZNF141 TPR OAZ1 STARD7 RNF7 DMAC1 CEND1 SYT15 ELP4 RAD51D EIF4B AHCY CTAG1B NHLRC2
PELO REST TMSB15A NELFA AP3M1 TXK CIAO2A POLE2 NAE1 EAPP TSEN2 BGLAP FGFR1OP2 H2BC26 ZNF544 NDUFS2 COPS4 DDX28 NDUFS1 RPN2 MOB4 FAM168A ATMIN KPNA4 PTP4A2
CEP290 DENR MED29 DSCC1 ARMC5 LAGE3 HMGB3 NGRN OIP5 NUDT8 MRPL54 TMEM14B PPAN BLZF1 ACTR8 MRPS5 KRAS IGF1R CDK5R2 PDCL3 WAC HSBP1 ATP6V1F H2BC12 KRTAP4-11
VPS52 SRFBP1 MRPL39 PERP CDK2 UBA1 TPRA1 ATXN2L COX7A2 NELFCD FIP1L1 ZNHIT6 ZNF492 KRTAP5-11 INTS1 RBM39 NUDT16L1 POM121 INO80B NDUFA6 BCL9 H2AX ORC3 C3orf38 ATP6V0E2
ST3GAL1 EPM2AIP1 POU5F1B TMEM230 CCDC90B ARPC3 CACYBP SUMO1 TRIM73 CCS OGT KATNB1 BDP1 ATP5MGL METTL15 PPP1R14B POLQ AQP10 PPP1R1A STIP1 SINHCAF RHOT1 CS ZNF407 LLPH
STT3A ITPK1 VEZT NOL12 ACIN1 FARS2 TFDP1 TIMM50 NDUFV1 MCAT CYB5R4 WDR55 LRRC75B COIL CELSR2 CAND1 ATAD1 RFK DDX3X BTBD7 MBTPS2 CLTC PSMC4 PSMC5 CIP2A
NFRKB POU2F1 COX17 RTRAF CD3D COX6B1 RNF4 MS4A15 TSPAN31 DHX30 VDAC2 KRTAP9-6 MYL12A AURKAIP1 RPIA EBI3 SCO2 PKIG MYO1G SCAND1 ULBP2 PRKRIP1 NDUFAF4 ATP5F1B ITGAV
OGA TRIM49 CENPT NUP188 SNAPIN WDR24 UBAP1 FASTKD2 ANAPC11 CTU2 POP4 PGS1 GINS3 ATP5MC1 TIMELESS SNF8 MAP3K11 H2AC25 SULT1A1 NIT2 BUD31 SUPV3L1 SREK1IP1 ARL6IP1 CSNK2A3
MAPK6 ASF1B RFPL4AL1 PLAC9 RFWD3 MRPS27 NUDCD3 CKAP2 ANP32E SLIRP DLST SMG7 CHTOP RPS25 TFRC ATP5MC2 PAQR4 SCG5 HMGN2 POLR1D RANBP1 MORF4L2 LTAP1 DEFB103B LIN9
NDUFAF1 PARL HIKESHI RCC1L SEL1L BCCIP MRPL14 SLC19A2 MOCS3 PEX19 ZNF705D TMEM50B C9orf78 PRB4 PITRM1 SUPT7L CYC1 EGR2 MED18 IGFBP1 ZFC3H1 MEI4 COQ4 DDX23 CTNNBL1
DMAC2 DNAJC11 AMD1

Screen: Cell-essential genes in NCI-H23
Genes with a Scaled Bayesian Factor (BF) greater than 0 were identified as fitness genes (hits) for this cell line in this CRISPR screen. The modified BAGEL analysis computed gene-level BFs by the sgRNAs by averaging them instead of summing them. A 5% FDR threshold was used.
Cells: NCI-H23 (Lung Adenocarcinoma Cell Line)
Setup: Timecourse, 14 Days
Phenotype: cell proliferation
